Organism: Homo sapiens
Source: Harmonizome dataset Tahoe Therapeutics Tahoe 100M Perturbation Atlas
Set type: drug perturbation
Association: gene-drug perturbation associations by differential expression of gene following drug perturbation
Measurement: gene expression by RNA-seq

Increased expression (100):
- DCBLD2 (discoidin, CUB and LCCL domain containing 2)
- MYH9 (myosin heavy chain 9)
- CD44 (CD44 molecule (IN blood group))
- TRIO (trio Rho guanine nucleotide exchange factor)
- PLAT (plasminogen activator, tissue type)
- PLOD2 (procollagen-lysine,2-oxoglutarate 5-dioxygenase 2)
- DST (dystonin)
- STAT1 (signal transducer and activator of transcription 1)
- APP (amyloid beta precursor protein)
- TNIP1 (TNFAIP3 interacting protein 1)
- PODXL (podocalyxin like)
- NAV1 (neuron navigator 1)
- AHNAK (AHNAK nucleoprotein)
- PLEC (plectin)
- RNF213 (ring finger protein 213)
- FLNB (filamin B)
- ABCA1 (ATP binding cassette subfamily A member 1)
- FNDC3B (fibronectin type III domain containing 3B)
- RSAD2 (radical S-adenosyl methionine domain containing 2)
- HNRNPA2B1 (heterogeneous nuclear ribonucleoprotein A2/B1)
- SPTAN1 (spectrin alpha, non-erythrocytic 1)
- MX2 (MX dynamin like GTPase 2)
- FSTL1 (follistatin like 1)
- SPTBN1 (spectrin beta, non-erythrocytic 1)
- NHS (NHS actin remodeling regulator)
- SEPTIN9 (septin 9)
- FBN1 (fibrillin 1)
- PARP14 (poly(ADP-ribose) polymerase family member 14)
- ITGA2 (integrin subunit alpha 2)
- MSN (moesin)
- HNRNPH1 (heterogeneous nuclear ribonucleoprotein H1)
- GLIS3 (GLIS family zinc finger 3)
- ERRFI1 (ERBB receptor feedback inhibitor 1)
- MPRIP (myosin phosphatase Rho interacting protein)
- RIGI (RNA sensor RIG-I)
- COL3A1 (collagen type III alpha 1 chain)
- SFTPA2 (surfactant protein A2)
- PRELID2 (PRELI domain containing 2)
- KLF7 (KLF transcription factor 7)
- SMAD3 (SMAD family member 3)
- TPM3 (tropomyosin 3)
- MAP4K4 (mitogen-activated protein kinase kinase kinase kinase 4)
- RHOBTB3 (Rho related BTB domain containing 3)
- ADAR (adenosine deaminase RNA specific)
- IL6ST (interleukin 6 cytokine family signal transducer)
- PRSS23 (serine protease 23)
- HDAC9 (histone deacetylase 9)
- IFIH1 (interferon induced with helicase C domain 1)
- NUMA1 (nuclear mitotic apparatus protein 1)
- IFIT3 (interferon induced protein with tetratricopeptide repeats 3)
- ZBTB20 (zinc finger and BTB domain containing 20)
- ZC3HAV1 (zinc finger CCCH-type containing, antiviral 1)
- IFIT2 (interferon induced protein with tetratricopeptide repeats 2)
- RUNX1 (RUNX family transcription factor 1)
- EXT1 (exostosin glycosyltransferase 1)
- ITPRID2 (ITPR interacting domain containing 2)
- WWTR1 (WW domain containing transcription regulator 1)
- YWHAE (tyrosine 3-monooxygenase/tryptophan 5-monooxygenase activation protein epsilon)
- ZNFX1 (zinc finger NFX1-type containing 1)
- PRRC2C (proline rich coiled-coil 2C)
- FAM219A (family with sequence similarity 219 member A)
- OGA (O-GlcNAcase)
- ASPH (aspartate beta-hydroxylase)
- MYOF (myoferlin)
- PSD3 (pleckstrin and Sec7 domain containing 3)
- FLNA (filamin A)
- LPP (LIM domain containing preferred translocation partner in lipoma)
- UAP1 (UDP-N-acetylglucosamine pyrophosphorylase 1)
- LAMC1 (laminin subunit gamma 1)
- DYNC1H1 (dynein cytoplasmic 1 heavy chain 1)
- NCOR2 (nuclear receptor corepressor 2)
- SVIL (supervillin)
- DDX60L (DExD/H-box 60 like)
- YWHAZ (tyrosine 3-monooxygenase/tryptophan 5-monooxygenase activation protein zeta)
- SRRM2 (serine/arginine repetitive matrix 2)
- OSMR (oncostatin M receptor)
- SH3KBP1 (SH3 domain containing kinase binding protein 1)
- MB21D2 (Mab-21 domain containing 2)
- DOCK5 (dedicator of cytokinesis 5)
- FRMD5 (FERM domain containing 5)
- NONO (non-POU domain containing octamer binding)
- PALM2AKAP2 (PALM2 and AKAP2 fusion)
- PPFIBP1 (PPFIB scaffold protein 1)
- MDM2 (MDM2 proto-oncogene)
- SMYD3 (SET and MYND domain containing 3)
- SDC4 (syndecan 4)
- GPC6 (glypican 6)
- ZNF217 (zinc finger protein 217)
- H1-4 (H1.4 linker histone, cluster member)
- SBF2 (SET binding factor 2)
- PPP1R15A (protein phosphatase 1 regulatory subunit 15A)
- AGAP1 (ArfGAP with GTPase domain, ankyrin repeat and PH domain 1)
- TDRD7 (tudor domain containing 7)
- GIGYF2 (GRB10 interacting GYF protein 2)
- MYL6 (myosin light chain 6)
- DPYSL2 (dihydropyrimidinase like 2)
- PDE4D (phosphodiesterase 4D)
- ABL2 (ABL proto-oncogene 2, non-receptor tyrosine kinase)
- RAI14 (retinoic acid induced 14)
- CALM2 (calmodulin 2)

Decreased expression (100):
- IGFBP3 (insulin like growth factor binding protein 3)
- VIM (vimentin)
- TMSB10 (thymosin beta 10)
- GAPDH (glyceraldehyde-3-phosphate dehydrogenase)
- ZFP36L1 (ZFP36 like 1 zinc finger CCCH-type)
- CSTB (cystatin B)
- LOX (lysyl oxidase)
- ADAMTS6 (ADAM metallopeptidase with thrombospondin type 1 motif 6)
- S100A6 (S100 calcium binding protein A6)
- SERPINE1 (serpin family E member 1)
- POTEF (POTE ankyrin domain family member F)
- ABI3BP (ABI family member 3 binding protein)
- SUCNR1 (succinate receptor 1)
- MYADM (myeloid associated differentiation marker)
- P4HB (prolyl 4-hydroxylase subunit beta)
- SPARC (secreted protein acidic and cysteine rich)
- MARCKS (myristoylated alanine rich protein kinase C substrate)
- TPM4 (tropomyosin 4)
- FTH1 (ferritin heavy chain 1)
- DLG1 (discs large MAGUK scaffold protein 1)
- B2M (beta-2-microglobulin)
- CCND1 (cyclin D1)
- TAGLN2 (transgelin 2)
- UBC (ubiquitin C)
- FTL (ferritin light chain)
- PFN1 (profilin 1)
- TIMP2 (TIMP metallopeptidase inhibitor 2)
- RABGEF1 (RAB guanine nucleotide exchange factor 1)
- FOSL1 (FOS like 1, AP-1 transcription factor subunit)
- RAB7A (RAB7A, member RAS oncogene family)
- HSPB1 (heat shock protein family B (small) member 1)
- INSIG1 (insulin induced gene 1)
- NDRG1 (N-myc downstream regulated 1)
- FBXO11 (F-box protein 11)
- S100A4 (S100 calcium binding protein A4)
- PPDPF (pancreatic progenitor cell differentiation and proliferation factor)
- MRPS6 (mitochondrial ribosomal protein S6)
- IARS1 (isoleucyl-tRNA synthetase 1)
- CENPF (centromere protein F)
- GOLGA4 (golgin A4)
- RPL35A (ribosomal protein L35a)
- C12orf75 (chromosome 12 open reading frame 75)
- BHLHE40 (basic helix-loop-helix family member e40)
- L1CAM (L1 cell adhesion molecule)
- FLT1 (fms related receptor tyrosine kinase 1)
- RPL28 (ribosomal protein L28)
- SORBS2 (sorbin and SH3 domain containing 2)
- MSI2 (musashi RNA binding protein 2)
- BSG (basigin (Ok blood group))
- LIMS1 (LIM zinc finger domain containing 1)
- ITGA5 (integrin subunit alpha 5)
- VDAC1 (voltage dependent anion channel 1)
- ZEB1 (zinc finger E-box binding homeobox 1)
- EGFR (epidermal growth factor receptor)
- UBE2R2 (ubiquitin conjugating enzyme E2 R2)
- CDC42EP3 (CDC42 effector protein 3)
- SLC39A11 (solute carrier family 39 member 11)
- ZNF207 (zinc finger protein 207)
- SEC61G (SEC61 translocon subunit gamma)
- PDIA3 (protein disulfide isomerase family A member 3)
- UBXN4 (UBX domain protein 4)
- SLC5A3 (solute carrier family 5 member 3)
- AKAP12 (A-kinase anchoring protein 12)
- LGALS1 (galectin 1)
- LMNA (lamin A/C)
- TTC3 (tetratricopeptide repeat domain 3)
- HLA-A (major histocompatibility complex, class I, A)
- CYTH3 (cytohesin 3)
- KRT81 (keratin 81)
- KDM5B (lysine demethylase 5B)
- VKORC1 (vitamin K epoxide reductase complex subunit 1)
- MAP1B (microtubule associated protein 1B)
- GNB2 (G protein subunit beta 2)
- RPS6KA2 (ribosomal protein S6 kinase A2)
- BTG1 (BTG anti-proliferation factor 1)
- GFPT1 (glutamine--fructose-6-phosphate transaminase 1)
- S100A9 (S100 calcium binding protein A9)
- GDF15 (growth differentiation factor 15)
- SEPTIN7 (septin 7)
- LRRC17 (leucine rich repeat containing 17)
- CYB5R3 (cytochrome b5 reductase 3)
- VAT1 (vesicle amine transport 1)
- GARS1 (glycyl-tRNA synthetase 1)
- PPIG (peptidylprolyl isomerase G)
- ENO2 (enolase 2)
- ACTG1 (actin gamma 1)
- HM13 (histocompatibility minor 13)
- RALA (RAS like proto-oncogene A)
- MTDH (metadherin)
- TAX1BP1 (Tax1 binding protein 1)
- SRSF3 (serine and arginine rich splicing factor 3)
- GADD45B (growth arrest and DNA damage inducible beta)
- CD151 (CD151 molecule (Raph blood group))
- MBOAT2 (membrane bound glycerophospholipid O-acyltransferase 2)
- ACBD3 (acyl-CoA binding domain containing 3)
- RPL34 (ribosomal protein L34)
- MNT (MAX network transcriptional repressor)
- COL8A1 (collagen type VIII alpha 1 chain)
- FAM114A1 (family with sequence similarity 114 member A1)
- IL32 (interleukin 32)

Set: Minodronic acid_A-172
Minodronic acid perturbation in A-172 cell line (Tahoe Therapeutics)
